Gene set: Error-Prone Polymerase Polκ Contribution GSE145313 1
Species: Homo sapiens
Database: Enrichr library RNAseq Automatic GEO Signatures Human
Study: GSE145313
Set type: genes differentially expressed between conditions of a GEO RNA-seq study

Up-regulated or higher (250):
ABHD12, ACSS1, ACSS3, ACTR6, ADISSP, AIM2, ALDH16A1, ALDH1L2, ANAPC5, APPL2, ARF3, ARHGEF25, ARPC3, ASNS, ASXL1, ATP5F1B, ATP5MC2, ATXN7L3B, B4GALNT1, BAZ2A, BCL7A, BTBD3, C3, CAPG, CD68,
CD74, CDC25B, CDCP1, CDK4, CENPB, CEP290, CHMP4B, CIT, CLDN4, CLIP1, CLMP, COL11A2, COL5A1, CORO1C, COX6A1, CS, CSNK2A1, CSRP1, CST3, CTDSP2, CTNNAL1, CTSK, CTSZ, DAZAP2, DDRGK1,
DDX54, DNAH9, DNAJC14, DSEL, E2F1, EEA1, EIF2S2, EIF4B, ENTPD6, EPHA3, ERBB3, ERP29, ESF1, ESPL1, ESYT1, EYA4, FAM111A, FAM133A, FBXW8, FERMT1, FLT1, FMN1, FOXD3, FXYD3, GALNT6,
GAPDH, GCN1, GDF11, GFOD3P, GJB1, GLDC, GNAS, GNPTAB, GNS, GPX3, GTF2H3, GTSF1, HBE1, HBG2, HIP1R, HLA-B, HLA-C, HLA-DPA1, HLA-DQA1, HLA-DQB1, HLA-DRB1, HM13, HOXC12, HPDL, HS3ST3A1,
ID1, IDH3B, IFI35, IL24, IQGAP3, ITGA10, ITGA5, ITPA, KAZALD1, KIF21B, KRR1, KRT18, KRT80, LETMD1, LGALS3, LIMA1, LTA4H, LYZ, MAGEA1, MARS1, MAVS, MBD6, MCM8, MCRS1, METAP2,
MGST1, MIA, MID1IP1, MOXD1, MRPS26, MYG1, MYL6, NAA20, NACA, NAP1L1, NEDD1, NIBAN1, NID1, NME3, NPEPL1, NRP2, NRSN2, NUP37, NXF2, OAS1, OAS3, OGFOD2, OPHN1, OS9, PA2G4,
PARP1, PC, PCBP2, PCDH10, PCDHA10, PCNA, PFDN5, PFKM, PHLDA1, PIGT, PIH1D1, PLBD2, POFUT1, POLE, PPP1CC, PPP4R3C, PRKAG1, PRNP, PRR13, PTPN11, PUS1, PYGB, QNG1, R3HDM2, RAB35,
RALY, RARG, RBCK1, RCN1, RFC5, RITA1, RNF41, RPL22L1, RPL41, RPL6, RPLP0, RPS26, RRBP1, RTL8B, RXRG, RYR2, S100A1, SCARA5, SCARB1, SEC23B, SEMA3G, SERPINB6, SERPINH1, SFSWAP, SH3BGRL3,
SHMT2, SLC16A7, SLC17A9, SLC23A2, SLC25A3, SLC37A2, SLC6A15, SMARCD1, SMIM26, SMUG1, SNCA, SNPH, SNRPB, SNTB1, SSX2, STAT6, STX16, SUDS3, TAOK3, TENM1, TGFBI, TGM2, TIMELESS, TIMP3, TM9SF4,
TMBIM4, TMBIM6, TMEM106C, TMEM230, TMPO, TMTC2, TMX4, TNFRSF19, TPX2, TRHDE, TRIB3, TRPM2, TUBA1B, TXNRD1, UACA, UBA7, UBBP4, UCN2, VAMP8, VAT1, VPS16, XPOT, XRN2, ZNF664, ZNF740

Down-regulated or lower (250):
FMNL2, CD99, PSMD2, KIF26B, AMPH, AKAP12, IGF1R, SOCS5, SCD, FGF13, SOX11, BCAR3, KIRREL1, ANXA1, CCDC50, USB1, ZNF469, LPCAT1, BEX4, MLLT11, RND3, VPS4A, CSNK2A2, PAPSS2, NUTF2,
PKP4, ZNF428, RBBP4, RPL35, PDZD4, MPZ, ACAN, ATP13A3, NUDT21, NFATC3, TOR4A, SF3B3, PTPRF, ATXN1L, DHCR24, COL27A1, CYB5B, LOXL2, FAM43A, EPHB3, ANTXR1, VANGL2, RSPRY1, IGFBP5, PTN,
ADAMTS16, SLC20A1, PLCD3, ST6GAL1, ABCC5, ERRFI1, AEN, EDC4, MFSD12, ADAMTS1, B3GAT1, SVIL, NPAS2, TP53I11, RBM14, UBASH3B, HMGB3, PXDN, DPYSL2, CYFIP2, DDX19A, PDIA6, CDH13, ST3GAL2, CADM3,
TSN, PSMD14, INKA2, TUBB3, ARL6IP1, PRPF40A, RXRA, CNTNAP3, NUP93, NIP7, GNG12, PMP22, MARCKSL1, DDX39B, GLI2, FOSL2, CHRDL1, LBR, COL4A1, MEGF10, ENC1, SLITRK6, MAP4K4, CRIM1, CALR,
KIFC3, XYLT1, INHBA, CADM4, LRATD2, CDC42EP3, DRC4, FHOD1, MANF, TIA1, CCND1, APLP2, FZR1, SDC2, IGF2BP2, TK1, NEO1, STRA6, IST1, MOK, ADD2, SLC1A1, IER3, OGFOD1, TANC1,
AP1G1, PIANP, MTSS2, YWHAQ, FXR1, EPHA2, SDC3, CNOT1, SHISAL1, OPA1, BCAR1, ID3, GALNT14, ARPC5L, ATOH8, DNAJC3, EIF4G1, NTN1, BGN, CCT7, TM4SF1, ZNF326, LPL, TPM1, TERF2,
ITGA9, COL4A2, L1CAM, FRMD6, AC009299.4, TTL, RANBP2, GPC6, CALB2, TRIB2, PODXL2, DBNDD1, COCH, DYNC1LI2, IGFBP3, NAP1L3, ITGA3, F2R, STK17A, TERF2IP, SNTB2, PBX1, DBN1, TMEM59L, DOCK4,
SULF2, NXN, EXT1, ACTR3, MSL3, BUB1, NET1, HIPK2, HYOU1, ZNF512, GPI, CASK, ACTN1, HMG20B, PDE3B, CNRIP1, CMTM3, HPCAL1, TUBB4A, STMN3, ISYNA1, ST8SIA5, BMERB1, CARMIL2, ST3GAL1,
SPTBN1, PCSK1N, IL1RAP, RARB, CANX, GALNT10, CEP170, FN1, CBFB, HES1, ANXA2, PMEPA1, CRLF1, TEKTIP1, NXF1, HSPA5, FYTTD1, FGF12, NES, LIFR, UTP4, AFAP1, ST3GAL5, DHX38, ETV5,
ZFP36L2, ITPRID2, TNFRSF21, MYO10, SLC2A1, KARS1, PGD, APLP1, PHLDA2, COTL1, MGP, GOT2, NRCAM, RTN4, NDRG4, S100A16, EEF1A2, NR0B1, IGFBP2, SLC25A44, RBM4, POLR1B, AP2M1, BRSK2, DNAJB11
